Gene set: ALDH3B1
Species: Homo sapiens
Database: Harmonizome dataset LINCS L1000 CMAP CRISPR Knockout Consensus Signatures
Description: aldehyde dehydrogenase 3 family, member B1. This gene encodes a member of the aldehyde dehydrogenase protein family. Aldehyde dehydrogenases are a family of isozymes that may play a major role in the detoxification of aldehydes generated by alcohol metabolism and lipid peroxidation. The encoded protein is able to oxidize long-chain fatty aldehydes in vitro, and may play a role in protection from oxidative stress. Alternative splicing results in multiple transcript variants. [provided by RefSeq, Feb 2014] (NCBI Entrez Gene Database, 221)
Link: https://ncbi.nlm.nih.gov/gene/221
Set type: gene perturbation
Association: gene-gene associations by differential expression of gene A following perturbation of gene B
Measurement: gene expression by L1000 assay

Increased expression (250):
PEG3, ASRGL1, IFI44L, MX1, BST2, SERPINB2, SCGB2A1, IFITM3, IFI44, MX2, ISG15, ALDH1A3, RPS4Y1, HMGA1, NPY, MEIS1, ARID4A, ZIC1, IFI6, IGFBP2, SERPINA1, CAMK2N1, ALB, FBXO21, VNN1,
IFIT1, NBPF10, SOBP, HERC6, USP18, SNAP25, PSAP, AHR, DLK1, PEG10, TNFSF10, INPP5A, GPC3, ATP1A1, APOA1, FLNA, HOXB2, MDK, ABLIM1, POLR2D, LGALS13, SAT1, AGT, MVP, ADD3,
SLC1A1, FAIM, LGR5, IFRD2, KRT23, HLA-B, PPP1R15A, PLLP, ABHD2, PROM1, LYN, TGFBR3, MGLL, MRPS16, SPOCK1, DKK1, SLC4A4, CXCL1, SMAD3, EMX2, MEIS2, MYRF, CRISP3, SH3BP4, H1-0,
F2RL1, MUC16, DDX60, APOB, LCN2, KYNU, CFI, SERPINA5, ROBO1, GMDS, OAS2, IFIH1, PPM1H, PENK, ANPEP, AFP, AOX1, IQGAP2, IFITM2, BCR, ACP3, MMP7, FOSL1, EPAS1, GREB1,
KLF6, SFXN3, FST, ARPC1B, RNF167, CALB1, COG7, IFITM1, ATP9A, SCG5, ARPP21, APOM, NPDC1, B2M, AHSG, PEBP1, TBC1D8, SLC44A4, AMPD3, HERC5, WNT5A, RHOC, APOBEC3G, PACSIN2, PRAME,
PSD3, P4HB, RNPS1, MEN1, PALMD, CPM, ETFB, KDELR1, SLC5A6, HOXB6, PAH, ATP6V0E2, CNTN1, LYPD1, SPOCK2, DAPK1, EEF1D, IL1R1, BIN1, CADM1, PRR7, AKIRIN1, COL18A1, SNHG32, ZFP36L1,
SLC47A1, LY6E, IL1RN, NRIP3, NTRK2, SERPINB6, BPHL, OSR2, NEDD9, GLG1, PDZD2, LGALS1, ARFGAP3, PLXNA2, XAF1, PCSK1N, MTTP, F2R, SLC18A1, ANXA11, PHLDA1, ITIH2, SLC23A2, CHN2, FRMD4B,
CRK, PCP4, LOXL1, G0S2, AMBP, TMEM164, RFNG, CD74, IL6R, PRKCQ, EIF2S3, NR2F2, COLEC11, WLS, MGP, CD82, NRGN, SH3BGRL3, C1orf115, ASPSCR1, EHF, DDOST, APOH, TACSTD2, OXA1L,
NQO1, APOA2, CNPY3, IGF2BP3, NAV2, ALDH5A1, LYZ, CX3CL1, SH3TC1, SERPINA3, NDRG4, SLC25A6, C7, MME, DKK3, CCN2, EYA2, COPS7A, VTCN1, CYP4B1, HLA-A, ENC1, PLCB1, EIF6, RIPK4,
HIVEP2, TSPAN8, SPARCL1, PLK2, SRPX, FZD10, LGALS2, GSTP1, IL1RAP, FPGS, SORL1, PFKL, GSDME, SAMD9, TAC1, IL10RB, NDP, EIF5A, PDP1, C3, GANAB, FUS, U2AF1, ALDH2, LRIG1

Decreased expression (248):
PCNA, JCHAIN, HSPB8, SLC38A1, CPA3, ITM2A, GAL, HOPX, CTSK, SLC25A46, FRZB, CLC, TOB1, TXNDC9, CD200, MPO, NNMT, SATB2, HBD, PPA2, PFDN4, CXCL9, AREG, TSPAN13, PMP22,
HPGD, CKS2, PCLAF, CENPE, CA2, HEPH, MAP7, CNOT4, CHAC1, SYNM, CENPU, DCLK1, GNG11, TPD52, KCTD9, CEACAM7, ALG5, ADIRF, NPY1R, PRKD3, RFC5, CCNB1, MAGEA3, FABP4, TMEM126B,
USP7, CCNE2, SERPING1, CA12, VCAM1, PSMA2, IL32, TPSAB1, CXCL14, DPP8, PDCD10, CXCL10, TRIM36, NAMPT, REEP5, CTSZ, TMEM176B, RASGRP3, DENND1B, TSPAN6, DCTN6, HACD1, CCL2, SLC26A3, LTF,
UBE2E1, VAMP1, QPCT, FASTKD3, PLS3, SLC30A1, CFD, ACTC1, TNFRSF17, C1QB, GINS2, COX7A2, STK26, MTCL1, ACAA2, COMMD10, EFHD1, HTATIP2, GREM1, SLC35F2, LMO3, ADGRF5, RREB1, PPL, PIGK,
PLPP1, MACIR, KRCC1, CCL18, RFX5, COX7B, MRPS33, MAD2L1, OLFML3, GMFG, CCL13, S100A8, NID2, POSTN, UGT2B17, MCOLN1, FCGR2B, DEFA4, MFAP5, CRYAB, ACAT1, FLT1, TSEN2, TMEM45A, TCTA,
ZG16, CCDC92, CSF2RB, TENT5C, KDR, COL5A2, AEBP1, CHN1, ADARB1, POU2AF1, IRF4, EPS15, SNRNP25, MALL, FANCI, ZC3HAV1, FABP7, NOX1, TMEM106B, STAM, RNF6, CCNC, MARCHF3, ACOT13, RFC3,
TPST2, ITGB3BP, CAPZA2, ECHDC3, MYH11, POLE2, MB, CEACAM6, SEL1L, MS4A3, PCSK6, SLC26A2, TMEM176A, EGLN3, CNIH4, RLIG1, SRD5A1, SLC75A1, MCM6, LXN, KRT17, PRIM1, LRRC15, SAMSN1, TAGLN,
PRDX2, E2F5, RAB8A, NDUFB6, MEF2C, KRT20, CKS1B, MS4A12, UNC45A, ELANE, CA4, SC5D, SACM1L, HSPA6, CASP10, RAP1A, DERA, PTER, CDC42SE1, HSPA14, TIMM17A, THSD7A, CXCL11, TFF3, HMMR,
PPP1R12A, SLC27A2, LSM5, SLC25A15, CLIC2, VAMP7, DIMT1, ATG3, ISOC1, PDE4D, CREM, SLC46A3, HILPDA, CYTL1, PTBP2, CDK2AP1, HERPUD1, DLEU1, DLD, SEMA6A, TTK, PDGFD, GINS1, IGF1R, CYB5R4,
COX16, RAPGEF5, MOB4, PPIP5K2, CTSG, TDG, AMIGO2, EBNA1BP2, KIF1A, FKBP4, AIM2, ATP5MF, SIK1, CHI3L1, TNFAIP6, PDGFRL, YTHDC2, ZMYM2, CLCA1, OLFML2A, ANKRD49, AP5M1, CHCHD3
